CPC009 VCAP 6H-BRD-K12393722-10.0
Homo sapiens, Enrichr library LINCS L1000 Chem Pert

Set type: genes differentially expressed after treatment with a drug or compound
Resource: https://clue.io/

Up-regulated or higher (43):
DSG2 LAP3 BATF AASS HSPH1 ZWINT PRCP EDA TLCD3A ZNF586 AMZ2 MELK IGHM C11orf71 CBFA2T2 CCDC59 RNF34 SORBS3 PTK2B FN1 CHRDL1 CLTB DNAI2 HOMER2 ADH5
AMT GNB5 SPAG7 ITPR1 CDC25B NPHP4 DICER1 HAVCR1 NAXD HSP90B1 COLGALT2 ATG3 RFX1 CACNG5 INVS MTMR7 ABCD3 NOTCH1

Down-regulated or lower (11):
- COX7C (cytochrome c oxidase subunit 7C)
- SMNDC1 (survival motor neuron domain containing 1)
- ADSL (adenylosuccinate lyase)
- VAT1 (vesicle amine transport 1)
- EPRS1 (glutamyl-prolyl-tRNA synthetase 1)
- CPA2 (carboxypeptidase A2)
- OGT (O-linked N-acetylglucosamine (GlcNAc) transferase)
- EFHD1 (EF-hand domain family member D1)
- SMC4 (structural maintenance of chromosomes 4)
- CHML (CHM like Rab escort protein)
- KAZN (kazrin, periplakin interacting protein)
